Organism: Homo sapiens
Source: Harmonizome dataset CMAP Signatures of Differentially Expressed Genes for Small Molecules
Set type: small molecule perturbation
Association: gene-small molecule associations by differential expression of gene following small molecule perturbation
Measurement: gene expression by microarray

Increased expression (98):
TRIO GLG1 PLEKHG3 MRPS30 HS6ST1 SIRPA CCKAR ERN2 RRP12 HCG26 MALT1 ZNF668 PCSK7 HES1 ZSCAN32 WRAP53 DCAF7 SUZ12P1 WNT16 PLA2G12A NRGN LIF SUSD4 ANXA2P3 MYO9B
PVALB MYL4 MVK WBP4 H3C11 DBT HHLA1 DUSP22 ZNF142 RUNDC3A PRDX2 ARHGAP5 MBNL2 PEX11A CYP2A7 CHD9 VAMP2 CLIC5 F5 MRTFA BTRC MAP2K5 RANBP3 VPS13D GALR3
ANKMY1 PDCD4 DGCR11 C2CD2L BMAL1 AGFG1 IL15RA ANKZF1 PAK3 SLC38A7 DPEP1 ADM2 CADM1 ZNF331 SHMT1 OGG1 GSK3A SLC6A3 EFNB3 GJA9 TMBIM4 LLGL1 SLC16A3 RBL2 IL18RAP
SLC35D2 CST5 USP20 FXR2 TRAPPC12 DHX8 MIA IRF8 TCF7L1 MYOZ1 TRAK1 UTP25 TMPRSS6 SIGMAR1 FZR1 DNAJB5 EIF4G3 EIF2AK2 SLC25A12 IGKC LRP6 KIR2DS1 TGM2

Decreased expression (97):
- TLR5 (toll like receptor 5)
- PCDHA9 (protocadherin alpha 9)
- GML (glycosylphosphatidylinositol anchored molecule like)
- MUC6 (mucin 6, oligomeric mucus/gel-forming (gene/pseudogene))
- RASSF1 (Ras association domain family member 1)
- ARR3 (arrestin 3)
- MACIR (macrophage immunometabolism regulator)
- SEMA3A (semaphorin 3A)
- GREB1L (GREB1 like retinoic acid receptor coactivator)
- STOML1 (stomatin like 1)
- FAIM (Fas apoptotic inhibitory molecule)
- CCL19 (C-C motif chemokine ligand 19)
- ZBED8 (zinc finger BED-type containing 8)
- SH3TC1 (SH3 domain and tetratricopeptide repeats 1)
- LCP1 (lymphocyte cytosolic protein 1)
- TSPYL2 (TSPY like 2)
- SLC28A1 (solute carrier family 28 member 1)
- MXRA8 (matrix remodeling associated 8)
- COQ8A (coenzyme Q8A)
- CD82 (CD82 molecule)
- UBXN6 (UBX domain protein 6)
- TMSB4Y (thymosin beta 4 Y-linked)
- FOXC1 (forkhead box C1)
- PIGZ (phosphatidylinositol glycan anchor biosynthesis class Z (Gwada blood group))
- SYNPO (synaptopodin)
- CRMP1 (collapsin response mediator protein 1)
- SERPINA4 (serpin family A member 4)
- ABCA3 (ATP binding cassette subfamily A member 3)
- SRPK3 (SRSF protein kinase 3)
- TEAD3 (TEA domain transcription factor 3)
- SLC26A10P (solute carrier family 26 member 10, pseudogene)
- LPAR3 (lysophosphatidic acid receptor 3)
- ABLIM3 (actin binding LIM protein family member 3)
- ALOX12P2 (arachidonate 12-lipoxygenase pseudogene 2)
- TMEM176A (transmembrane protein 176A)
- ERCC2 (ERCC excision repair 2, TFIIH core complex helicase subunit)
- TRAC (T cell receptor alpha constant)
- SLC6A12 (solute carrier family 6 member 12)
- AHSP (alpha hemoglobin stabilizing protein)
- DGCR5 (DiGeorge syndrome critical region gene 5)
- C1orf105 (chromosome 1 open reading frame 105)
- PGC (progastricsin)
- SND1-IT1 (SND1 intronic transcript 1)
- CCNO (cyclin O)
- CARS2 (cysteinyl-tRNA synthetase 2, mitochondrial)
- SNAPC2 (small nuclear RNA activating complex polypeptide 2)
- DCLRE1A (DNA cross-link repair 1A)
- TWF2 (twinfilin actin binding protein 2)
- INA (internexin neuronal intermediate filament protein alpha)
- BEST2 (bestrophin 2)
- CD8A (CD8 subunit alpha)
- FAM153A (family with sequence similarity 153 member A)
- ENO3 (enolase 3)
- SSTR4 (somatostatin receptor 4)
- MED17 (mediator complex subunit 17)
- ATP8B1 (ATPase phospholipid transporting 8B1)
- LMO1 (LIM domain only 1)
- HLA-J (major histocompatibility complex, class I, J (pseudogene))
- TNFRSF13B (TNF receptor superfamily member 13B)
- ZNF322P1 (zinc finger protein 322 pseudogene 1)
- DUSP13B (dual specificity phosphatase 13B)
- SYP (synaptophysin)
- BCCIP (BRCA2 and CDKN1A interacting protein)
- AMN (amnion associated transmembrane protein)
- DENND2B (DENN domain containing 2B)
- CLDN11 (claudin 11)
- TRIM45 (tripartite motif containing 45)
- CD5 (CD5 molecule)
- AXIN1 (axin 1)
- CIDEC (cell death inducing DFFA like effector c)
- PKD2L1 (polycystin 2 like 1, transient receptor potential cation channel)
- PCDHB3 (protocadherin beta 3)
- GAPDHS (glyceraldehyde-3-phosphate dehydrogenase, spermatogenic)
- CPTP (ceramide-1-phosphate transfer protein)
- TOP6BL (TOP6B like initiator of meiotic double strand breaks)
- ROBO4 (roundabout guidance receptor 4)
- ACBD4 (acyl-CoA binding domain containing 4)
- ARHGEF38 (Rho guanine nucleotide exchange factor 38)
- ASPA (aspartoacylase)
- CAV3 (caveolin 3)
- BBC3 (BCL2 binding component 3)
- MOCS3 (molybdenum cofactor synthesis 3)
- CNNM4 (cyclin and CBS domain divalent metal cation transport mediator 4)
- CBL (Cbl proto-oncogene)
- PRDM5 (PR/SET domain 5)
- PDZD7 (PDZ domain containing 7)
- NBAS (NBAS subunit of NRZ tethering complex)
- PLA2G2A (phospholipase A2 group IIA)
- GRIP2 (glutamate receptor interacting protein 2)
- CILP (cartilage intermediate layer protein)
- TSPAN32 (tetraspanin 32)
- DAPP1 (dual adaptor of phosphotyrosine and 3-phosphoinositides 1)
- GNAZ (G protein subunit alpha z)
- PCOTH (prostate and testis expressed opposite C1QTNF9B and MIPEP)
- TTC13 (tetratricopeptide repeat domain 13)
- PRDM14 (PR/SET domain 14)
- PPRC1 (PPARG related coactivator 1)

Gene list: nordihydroguaiaretic acid-203
